# LJP008 A549 24H-MK-1775-1.11

Organism: Homo sapiens
Source: Enrichr library LINCS L1000 Chem Pert
Set type: genes differentially expressed after treatment with a drug or compound
Resource: https://clue.io/

Up-regulated or higher (12):
- ASNS (asparagine synthetase (glutamine-hydrolyzing))
- CD55 (CD55 molecule (Cromer blood group))
- LDOC1 (LDOC1 regulator of NFKB signaling)
- MAN1A1 (mannosidase alpha class 1A member 1)
- ERBB4 (erb-b2 receptor tyrosine kinase 4)
- CIAO3 (cytosolic iron-sulfur assembly component 3)
- GATA3 (GATA binding protein 3)
- UGDH (UDP-glucose 6-dehydrogenase)
- TRIM2 (tripartite motif containing 2)
- FRY (FRY microtubule binding protein)
- SLC38A1 (solute carrier family 38 member 1)
- GADD45B (growth arrest and DNA damage inducible beta)

Down-regulated or lower (4):
- DKK1 (dickkopf Wnt signaling pathway inhibitor 1)
- FOLR1 (folate receptor alpha)
- TIMP4 (TIMP metallopeptidase inhibitor 4)
- SRPX (sushi repeat containing protein X-linked)
